Set: EMD-41000
Species: Homo sapiens
Database: Enrichr library LINCS L1000 Chem Pert Consensus Sigs
Set type: genes differentially expressed after treatment with a drug or compound
Resource: https://maayanlab.cloud/sigcom-lincs/#/Download

Up-regulated or higher (248):
ALDH1A3, LRRC40, ZBTB18, TIPRL, HPGD, EPB41L4B, PHF20, GJA1, CDC25B, CCL19, TFF3, PAQR3, APOC1, C1QB, FANCL, GTPBP8, GPX2, PRKACB, PCP4, HOXB7, CRBN, MALL, DACH1, LANCL1, PLK1,
MYO7A, IKZF1, UBQLN2, SDC1, SLC4A4, THY1, PDP1, FGA, GATM, SLC25A14, GNPTAB, PAK1, CRK, GFAP, KCNS3, TSEN2, TMEM204, PXMP2, PLCB4, C1QA, YPEL1, ITGBL1, CCL2, CYP2E1, ZMYND8,
PPP1R2, PDCD4, ZNF589, NRIP1, NR2F6, HAT1, PPP2R5E, ALDH3A2, SERPINE2, SDC3, CHD4, CD200, GALNT12, THAP12, HMGCS1, MT1E, PLEKHA5, MYCL, FERMT1, TECR, SCGB2A2, PTPRE, PPP2R5C, GSDMB, GNAQ,
SERPINB9, ALDH3B2, HOPX, DHX40, ST3GAL5, FYB1, CDK6, F13A1, CA12, C1RL, RAI14, KLHL23, MARCKSL1, PDCD6, FAP, CCR5, PFDN5, RUFY3, S100A8, CD163, COMMD3, F2R, NPR3, PUF60, RAB13,
ZFPM2, PAIP1, SPP1, QDPR, CCND2, EPCAM, RNF43, MDK, PAK6, ATP8A1, GPM6A, CXCL9, SLCO1B3, ADH1A, PIK3IP1, MID1, RAB14, SLC12A2, TCF4, EPS8, VSNL1, GAL, RBP1, F12, ACSL5,
DKK3, COL5A2, LRRN3, NUPR1, PDGFC, MTUS1, SCYL3, ARFIP1, GALNT7, KLF9, SPINT2, CXCL14, AHCY, HLA-DMB, NBEA, KLF7, NR1D2, CDHR1, KAT6B, C3AR1, PCSK6, GNAI1, ENC1, NMU, RCN2,
KRAS, ID1, XYLT1, C1R, ADGRF5, TNIK, MOXD1, BMI1, PLAU, MT1G, AP3S1, C1S, AGTR1, PTPRZ1, CLEC2B, RGCC, CEP70, ACOX2, CNTNAP2, FBXO3, KIF16B, RALGDS, CANT1, ARMCX6, ESF1,
CRNKL1, ZNF518A, OLFML2B, TTLL7, NAA15, KRT7, TPSAB1, CRABP2, MS4A6A, PRKAR2B, SPARCL1, FOS, FST, LTBP1, NSFL1C, CEACAM5, PLPP1, PON2, ADD3, METTL17, CP, TMEM45A, TOX, GSTZ1, CIT,
IMPA1, NFATC3, CLNS1A, DCK, EFNA1, LMO3, DPY19L1, ACTA2, FGL1, SYT17, VTCN1, TSC22D1, ESRP1, INHBA, PSD3, KDM5A, CALM3, CXADR, BTBD3, SFTPB, CEACAM6, PATZ1, CXCL13, APMAP, TGFBI,
GPRC5B, ARID4B, CLDN8, ITPRID2, DDAH1, PLCB1, CEMIP, MTF2, CCSER2, TOX3, RAB40B, MED13L, GOLIM4, CERS6, MRPS16, RAB25, MT1F, VAV3, TPSB2, BAD, CHI3L1, KRT81, VPS13A

Down-regulated or lower (246):
ABCG2, ACSL1, ADCY1, ADGRG2, ADGRG6, ADM, AFP, AKR1C2, AKR1C3, ALDH1A1, ALDH1A2, ALDOA, ALOX5, AMDHD2, ANPEP, ANXA2, ANXA5, APBB2, APOA2, APOB, APOBEC3A, ARG2, ATP6V1D, BEX1, BST2,
C5AR1, CAPG, CARHSP1, CARMIL1, CASP2, CASP7, CCDC86, CCK, CCL20, CD74, CDC42SE1, CDKN1A, CDKN1C, CDKN2C, CEBPB, CELSR2, CFD, CLIC1, CLIC4, COCH, COL21A1, COL5A1, COL6A1, COL6A2, COL9A3,
CRISP3, CRNN, CX3CL1, CXCL1, CXCL6, CXCL8, CYBB, DAAM2, DDIT4, DHRS2, DLK1, DPYD, EDEM1, EDNRB, EIF2S3, EIF5, FAXDC2, FGFR3, FLNA, FXYD2, FZD4, GABRE, GADD45A, GAS1, GASK1B,
GATA3, GCH1, GDF15, GLDC, GMPR, GNAS, GPC3, GREB1, GSPT1, GTPBP1, GTPBP2, HACD1, HLA-A, HLA-B, HLA-C, HLA-DRB1, HLA-F, HMOX1, HSPA1A, HSPA8, HSPB8, ICAM1, ICAM2, IFI16, IFI27,
IFI6, IFIT1, IFIT3, IFITM3, IFRD2, IGF2BP3, IGSF1, INSIG1, IRAK1, ITM2A, JMJD6, KLF4, KLHL21, KLHL41, KLK6, KRT13, KRT15, KRT17, KRT18, KRT19, KYNU, L1CAM, LAMB3, LGALS3, LIN28A,
LY6E, LYPD1, MAFB, MGLL, MOCOS, MOK, MSLN, MSMB, MTERF3, MUC16, MUC5AC, MUC5B, MYH10, MYO1D, NCF2, NEU1, NID1, NKX2-2, NKX3-1, NMI, NPAS2, NPR1, NPY, NPY1R, NSDHL,
OAS1, OAS3, OASL, OSMR, P2RX5, PCGF2, PCOLCE2, PDE4DIP, PDZK1, PDZK1IP1, PEG3, PGAM1, PGC, PHLDA1, PHLDA2, PITX1, PLAC8, PLBD1, PNMA1, PPBP, PPL, PPP1R15A, PPP1R1A, PRDX2, PRKCB,
PRR4, PTGER3, PTX3, RBM34, RBM38, RBP4, RFNG, RGS5, RIOK3, RNH1, RRAD, S100A11, S100P, SAP30, SDC2, SECTM1, SEMA3B, SERPINA1, SERPINA3, SF3A2, SH2B3, SIX2, SLC14A1, SLC22A4, SLC25A37,
SLC6A14, SLC6A8, SLC7A5, SLC9D1, SLCO4A1, SMAD7, SMC1A, SOAT1, SORBS3, SPRR3, SPTBN1, STATH, STC1, STC2, STK38, STUB1, SVIL, TAX1BP3, TBC1D9, TCL1A, TENT5C, TFF1, TGFBR2, TGM2, TJP2,
TLR4, TMEM243, TMPRSS3, TNFAIP2, TNFAIP6, TNFRSF11B, TNIP1, TNNC1, TNS1, TP53, TPPP3, TRIB3, TRIM29, TUBB2A, TXNL4B, UBB, UPP1, WNK1, XBP1, ZBTB16, ZNF185
